Organism: Homo sapiens
Source: Harmonizome dataset LINCS L1000 CMAP CRISPR Knockout Consensus Signatures
Set type: gene perturbation
Association: gene-gene associations by differential expression of gene A following perturbation of gene B
Measurement: gene expression by L1000 assay

Increased expression (250):
SSBP2, GAPDH, SPRR3, IFI27, DEFB1, SPRED2, COG7, STAT3, KRT5, KRT13, XIC, KRT14, PLIN3, KLK10, GPRC5A, SCGB2A1, MT1E, CA12, CSTA, RHCG, AKR1B10, KRT6A, KRT15, CLDN10, TM4SF1,
CRABP2, PAPSS2, SERPINA3, AQP3, SPRR1A, RGCC, IKBKE, STC2, SPRR2B, CXCL8, PTHLH, KLF4, MT1F, RAB11FIP1, ZMAT3, BPIFA1, ISG20, DSG3, SERPINB1, SCGB2A2, WIF1, TRIM29, LITAF, CALML3, ZNF91,
TACSTD2, LPP, PI3, FABP5, FMO2, KRT23, LMO2, MT1X, RFTN1, SLC2A3, CHEK2, KRT6B, PAMR1, MCL1, KRT16, PCOLCE2, SPRR1B, DEFB4A, ATP6V1D, GABRP, SERPINB3, MAOB, IER3, KRT17, HAL,
KCNJ16, MT1H, ANXA1, RBM47, TAGLN2, MAL, COPS7A, CLTB, TIMP1, HSPA1A, CRYAB, SLPI, KLK13, CRYBG1, GLTP, MME, ADAMTS5, ANXA2P2, BBOX1, MT1G, SFRP1, KLK6, OXTR, MT1HL1, BCL11A,
KLF6, HSPD1, RAB25, GPX3, GALNT14, SERPINB4, NPIPB3, KLK11, IGF2BP2, SEMA3A, SCNN1A, PPP1R15A, PLEKHA5, CAST, SCGB1D2, IL6ST, S100A7, FLT3, MED6, MKNK2, F3, TMPRSS11D, MAFF, CRNN, RRAD,
SPINK5, CNTN1, ECM1, ABLIM1, LGALS3, STATH, PERP, RGS13, RPS26, ZMYND8, PPP1R16B, STON1, C1S, MUC5B, GSTP1, PITX1, TNIP1, CDKN1A, BAMBI, SLC17A5, CRCT1, DRC9, S100A2, CA2, CREB3L1,
LYPD3, HSPB8, COG5, SH3YL1, EIF2S3, PHB2, MUC5AC, PMAIP1, SERPINB8, RPL14, MUC16, EMP1, CYP4B1, DCLRE1C, HSPA2, CCL17, SWAP70, CXCL5, DOK5, EYA2, CUBN, PRDX1, TPM2, TARBP1, OGFOD1,
TFRC, ZYX, LAMC2, RRAGD, BCL3, TPM4, ASS1, PTK2, FXYD3, TNFSF10, ACTG2, CLIP1, SULT1C2, EDN3, FMO1, TGM1, SELE, S100P, TRIM16, S100A14, BDH2, TRIP6, PALLD, TRAF3IP2, NEBL,
ALDH3A1, AKAP8, ARPC3, SLC12A2, ATP6V1H, S100A11, ARPC2, GOT1, PHACTR4, ALDH3B1, FGFBP1, SRRD, CLU, IGF2BP3, IL1RN, DAXX, DLST, PLK2, POPDC3, CX3CL1, HOPX, DEPP1, OCRL, COL6A3, MVP,
SGK1, MT2A, ZNF277, CHAC1, YPEL5, CYP27B1, HOMER1, SERPINA6, CIAO2B, TXN, RNF167, NT5C2, ADIRF, MGLL, ACTA2, NOLC1, CTTN, ZNF43, SNAPC3, ACAA1, SLC7A11, MYOF, IGFBP6, IMPDH2, AREG

Decreased expression (248):
PAN2, PCP4, CASP10, ZBTB18, LGR5, DAPK1, RPS4Y1, SAMSN1, RAPSN, CSGALNACT1, TMSB15A, HS2ST1, LGALS13, OLFM4, TARDBP, ITPR3, TMEM158, NBPF10, BMI1, BCHE, MCOLN1, PON3, COL11A1, AKR7A2, PUF60,
ALOX5, GBP1, LGR4, HLA-DMB, SCD, GOLGA8A, PYGL, FADS1, MS4A4A, IL10RA, FCGR2B, DHCR24, CYBB, CXCL9, PRKCB, DNAJA3, CD300A, RRAGA, LTF, CD163, RERE, CPVL, ELOVL5, HLA-DQA1, HPGD,
CDC42EP3, DPM3, RNASE6, F13A1, CXCL3, SELENBP1, NCAM1, RNF144A, CLGN, FGL2, ST18, APMAP, CCL4, GUSB, JCHAIN, CCR2, IQGAP2, SLC6A8, SLC35E2B, IPO9, INSIG1, PGGHG, RNF43, CHKB, IGFBP1,
C1QB, SKIC2, FASN, RNASE1, TGFB1, MERTK, METRN, CHN2, RTN3, CASP1, PRKACB, CXCL11, LMO3, GNAI1, DHFR, HAS2, CHST2, CPB1, PLAAT4, APOC1, MS4A6A, VCAM1, DEGS1, TBC1D9, HLA-DPA1,
MMP1, PILRB, REC8, TMEM106C, TPSAB1, FCGR2A, SC5D, NSMF, TDO2, NECTIN3, NPM3, MDFIC, HERPUD1, SNX7, KIF1B, DPP4, C4BPB, GOLIM4, PLA2G7, THAP12, RXRA, FAM13A, PRUNE2, SREBF1, CCL8,
IPO5, ACADVL, CYTH1, DCT, VSIG4, SPOCK1, CCN3, DDAH1, CCNB1, MARCKS, CROCCP2, CCNL2, RAMP1, ST3GAL5, ACSM3, TGFB1I1, FCER1G, KLHDC3, HSPA13, EREG, CDKN2C, CD320, SPEN, TLN1, TFAM,
WTAP, PTGS2, CYTIP, SLCO1B3, LRRC15, TIMP3, ATP2A3, GNA11, ATP1B1, ATP8A1, PLAT, DVL1, CD69, MFHAS1, NMU, CPSF1, EPHX2, PER3, GSE1, NEFH, RRS1, BGN, FKBP1B, CHI3L1, TOX3,
LUC7L, SCD5, MARCKSL1, RPS6KC1, PLOD2, PLXNC1, CPA3, CD38, LEF1, S100A8, CCNA2, ITGAM, TMEM126B, TNFRSF17, SDC3, EMP3, PRRC2A, SMARCA4, ESYT1, GNAO1, SAC3D1, CUX2, TBXAS1, PLEC, PLN,
SLC22A3, KCNN2, REG3A, CALD1, BCL11B, APOBEC3G, PLP1, ENPP1, SORL1, INSIG2, TNFAIP2, SNAI2, COL10A1, DACT1, CAMKK2, TTC3, MPP1, LMNB2, CCL2, PIK3R1, EVI2A, MAD2L1, COLEC12, KLK2, FAM117A,
PIMREG, AGR2, FCN1, PLIN2, SLIT2, PSRC1, C1QTNF3, PDZRN3, AEBP1, S100A4, INPP4A, WDR6, CCR1, ANOS1, GPAA1, LTBP2, PLCB3, PLA2G2A, PAXIP1, EML3, CDCA4, HEPH, APLP2

Set: RAB31
RAB31, member RAS oncogene family. Small GTP-binding proteins of the RAB family, such as RAB31, play essential roles in vesicle and granule targeting (Bao et al., 2002 [PubMed 11784320]).[supplied by OMIM, Jul 2009] (NCBI Entrez Gene Database, 11031)
Link: https://ncbi.nlm.nih.gov/gene/11031
